BRD-K48777375
Homo sapiens, Harmonizome dataset LINCS L1000 CMAP Chemical Perturbation Consensus Signatures

Set type: small molecule perturbation
Association: gene-small molecule associations by differential expression of gene following small molecule perturbation
Measurement: gene expression by L1000 assay

Increased expression (276):
PEPD, JMJD4, PHKG1, MRPL12, LGALS1, PYCR3, DBNDD1, TRPM8, PDE9A, BARX2, FBXL8, POLD1, PPP4C, ZNF669, RENBP, ANKRD2, NFKBIE, MRTO4, TGM4, BET1L, MRPS18A, EXOSC4, GAS2L1, TXN2, FKBP8,
CFAP410, VASP, ARHGDIB, ADRA2B, BCKDK, SOSTDC1, SNCB, IRX4, GNB1L, CD300A, PCDHGA10, PPP3R1, SNN, BCAS4, FGF6, CENPBD2P, MCAT, PPP2R5B, NABP2, CDR2L, CR2, RGS19, BMERB1, MTA2, ERI3,
RAB40C, ARHGAP29, BFSP1, TERT, GALK1, SPTB, ANTKMT, ST3GAL5, MRPL23, ZNRD2, PPIB, UBE2G2, ZNF593, ATP5F1D, MRPL2, RRP7A, KLK15, ABCB8, CCDC85B, KCNE1, PTPRCAP, PLEKHG6, NECAB3, PPP1CB, ARHGDIA,
PLEKHO1, EPCIP, TPI1, SLC4A7, RRP9, MRPS12, TIMM50, SIPA1, ABO, PYY2, C1QBP, OPRL1, PDGFA, SH3TC1, TAF10, GPS1, ALX4, NXN, FABP5, SNTG2, RFX2, N4BP3, SLC25A10, DFFA, CEND1,
PYGM, LCT, RND2, NFKB2, CSNK1G2, RAB31, CAMK1, CLPP, SPEG, PAX7, GIP, CYC1, NINL, AHDC1, APOC2, HTR1A, SLC66A2, MTSS2, PGC, VPS37B, ORAI2, ZDHHC14, HRAS, BANF1, STX10,
THEM6, HOXA6, OPLAH, NOS1, CDK5, RPL3L, FJX1, PSPN, ACOT8, FASN, TOM1L2, RLBP1, PML, EYA4, SPPL2B, TGIF2, HSPB6, MRPL28, KANK3, TIMM10, TEX13B, MRPS11, KLF15, PHAF1, DECR2,
ILK, TOLLIP, PDE11A, OSM, PMM2, TRABD, HYAL2, SAMD4B, RFC2, PGAP6, GUK1, LYL1, LHX2, INHBB, TPM4, H1-1, MGP, SEC14L2, EPHB4, MPST, HS6ST1, KRR1, PAM16, MBD3, CACNG2,
IL17RC, GNB2, TBXAS1, AMD1, KHK, TMEM223, APH1A, ARMC6, LHX5, NEUROG1, CACNB1, OBSCN, GGT1, MLST8, GFUS, ZDHHC24, GCAT, FOXB1, SLC7A9, OSBP2, GAMT, SLC10A2, CPNE6, LST1, MYBPC1,
LSM12, KRT33A, H1-3, COX6A2, BOP1, RAB3D, NDUFA7, ISG20L2, DEXI, ROBO3, PFN1, SCNN1G, TSSC4, IER3, APOC1, FGF14, FABP7, GRIN1, CD37, RAC3, PCDHGC3, SIRPA, TRIM46, HSPBP1, MIS18A,
CACNA1F, TNFRSF12A, SDHAF1, COPE, MYBPC3, COTL1, SMPD2, CAVIN1, RRP1, SH2D1A, RNF141, CREB3, GPX1, CTSZ, ACE, SPIDR, ADSL, SIT1, SV2A, GZMM, SIM2, FAAP100, ZNRF4, WNT6, HMBS,
FZD9, CDX4, GUSBP3, BFAR, DPF3, RSPH14, PPP6R2, RHOB, B4GALT7, DLEC1, PIP4K2B, SCN2A, PLA2G3, ELAC1, HOXC8, CYB561, PPP5C, KLHDC3, RBM8A, NRL, PTPA, ADAMTS13, C19orf53, CACNA1E, SASH3,
APOE

Decreased expression (247):
CLASRP, COL14A1, KIFBP, LAMA3, AP1G1, ZBTB14, CENPC, ERCC5, TXLNA, MTO1, ZNF227, ARHGAP1, CNOT4, IGHMBP2, EGFL6, RNF34, CTAGE1, LCOR, INPP5B, SETD1B, DIAPH3, PRDM4, RBBP7, TFF3, VCPIP1,
MANEA, ITGA9, ARMCX5, ZC3H11A, PDZRN4, FCHSD2, BDH1, SRPRA, ZNF84, ZNF695, MAP2K5, CPT2, RAB3GAP1, ZFYVE26, CIITA, OFD1, IL6, PKNOX1, LAMP1, ZEB2, MAN2B2, CCL15, SCML2, BDKRB1, DBR1,
KIFAP3, PHF8, RBM15, MYO1D, MSL3, PABPC4, NOX1, CPEB3, METTL18, VAV3, PLAGL2, PZP, CTCF, ZNF184, CCNT2, POLD3, COIL, PER3, CDC16, PJA1, VPS33A, ANKRD55, CNOT1, AKAP8, FASLG,
ZNF45, CXCL11, SF3A1, ZNF223, PRDM10, SLC35F5, TBC1D2B, TBX2, HIVEP1, PPP2R2A, RBM5, UGT8, R3HDM1, POLA1, MAGEB3, DDX43, RBM23, SIGLEC6, WAPL, ZNF257, KLHL20, NASP, ARID4A, FIP1L1, FOXO4,
ZNF222, SECISBP2, DROSHA, MAEA, CNOT8, ZNF304, DNAJC13, TAP1, WDR44, C2orf42, MAN1A1, ZCCHC8, TGOLN2, ARCN1, RCOR1, PIGG, RBPJ, ZNF770, FMOD, TSBP1, CCNI, NCOA6, YY1AP1, RBM22, SECISBP2L,
SAYSD1, PHKB, MED13L, CEL, PDGFRA, ZBTB3, NR3C2, COL21A1, DDX5, HLX, NDC80, TMEM254, TRIM24, SELP, PDE1A, ZC3H14, POLR3B, PGR, ADRA2A, USP53, CCDC93, PDHA1, EXOC2, FOXJ3, SLAMF8,
CREBBP, TMEM59, KHDRBS1, NXF1, TSC22D1, PHIP, TPSAB1, TMEM164, AACS, C14orf93, APBB2, KDM6A, IL7, PLAGL1, DPF2, CRKL, KERA, TMEM33, HMGN3, MAML1, GNRH1, ZNF443, EIF4EBP2, RYR2, IFNA5,
MFAP1, PIK3CB, NKTR, CLCC1, ADD1, CYLC2, EXO5, KIF15, ZBTB40, OR7E24, RIC8B, HNRNPM, KIF4A, TMPO, CH25H, PMAIP1, KAT7, SGCD, MAGEA8, RALGPS1, LAX1, CLEC1B, H2BC12, BRD8, BRAP,
CASK, KLHL26, ZNF571, WDR37, SNIP1, DAZL, PLCB4, ZNF480, GNPDA1, BTN3A2, ATP6V1B2, PPFIA1, SLTM, NFS1, OLFML1, BLTP3B, KLHL3, BCL2L14, PPEF2, EXT2, SVEP1, MORC1, P2RY13, SYNJ1, BTN2A1,
HNRNPU, IFNA16, ZBTB6, UNC50, LDHAL6B, DHX16, IST1, TCAF1, VPS52, PRKAB1, ZNF318, SNX19, FCGR1A, CEACAM7, CDCA8, SMG8, SEPTIN11, CCDC121, ZNF518A, GPX5, UFSP2, AMMECR1
